Organism: Homo sapiens
Source: Enrichr library LINCS L1000 Chem Pert
Set type: genes differentially expressed after treatment with a drug or compound
Resource: https://clue.io/

Up-regulated or higher (49):
- DCTN5 (dynactin subunit 5)
- ASGR2 (asialoglycoprotein receptor 2)
- HDAC6 (histone deacetylase 6)
- ARMH3 (armadillo like helical domain containing 3)
- GAPDH (glyceraldehyde-3-phosphate dehydrogenase)
- CCKBR (cholecystokinin B receptor)
- COL1A1 (collagen type I alpha 1 chain)
- C11orf71 (chromosome 11 open reading frame 71)
- CACNA1G (calcium voltage-gated channel subunit alpha1 G)
- RAC2 (Rac family small GTPase 2)
- PRCP (prolylcarboxypeptidase)
- TSKU (tsukushi, small leucine rich proteoglycan)
- ZWILCH (zwilch kinetochore protein)
- CAPN10 (calpain 10)
- KAT7 (lysine acetyltransferase 7)
- BRCA2 (BRCA2 DNA repair associated)
- PPP1CA (protein phosphatase 1 catalytic subunit alpha)
- ABCA6 (ATP binding cassette subfamily A member 6)
- NPHP4 (nephrocystin 4)
- ZSCAN2 (zinc finger and SCAN domain containing 2)
- APOC4 (apolipoprotein C4)
- JPT2 (Jupiter microtubule associated homolog 2)
- CALU (calumenin)
- EBP (EBP cholestenol delta-isomerase)
- KCNQ2 (potassium voltage-gated channel subfamily Q member 2)
- DPT (dermatopontin)
- ATP11A (ATPase phospholipid transporting 11A)
- CA4 (carbonic anhydrase 4)
- RTCB (RNA 2',3'-cyclic phosphate and 5'-OH ligase)
- DIAPH1 (diaphanous related formin 1)
- CAPN9 (calpain 9)
- CACNG5 (calcium voltage-gated channel auxiliary subunit gamma 5)
- HNF4G (hepatocyte nuclear factor 4 gamma)
- CNTNAP2 (contactin associated protein 2)
- RBM6 (RNA binding motif protein 6)
- TBC1D1 (TBC1 domain family member 1)
- ABCA5 (ATP binding cassette subfamily A member 5)
- CACNB1 (calcium voltage-gated channel auxiliary subunit beta 1)
- AGK (acylglycerol kinase)
- CACNG4 (calcium voltage-gated channel auxiliary subunit gamma 4)
- CARMIL1 (capping protein regulator and myosin 1 linker 1)
- PRY (PTPN13 like Y-linked)
- CCR9 (C-C motif chemokine receptor 9)
- CAPN1 (calpain 1)
- ALPL (alkaline phosphatase, biomineralization associated)
- NVL (nuclear VCP like)
- POU5F1P4 (POU class 5 homeobox 1 pseudogene 4)
- DMAC2 (distal membrane arm assembly component 2)
- ZXDC (ZXD family zinc finger C)

Down-regulated or lower (61):
MRPL15, SPPL2B, SNAPC3, MELK, ABCC8, CFAP68, IL27RA, SLC30A10, CNOT8, ACAT2, FPGS, ADH5, SPN, PRX, PLXDC1, P2RY14, CNOT3, DECR2, DCUN1D4, SLC22A1, CDH6, SIKE1, FRMPD1, AGRN, RBCK1,
ABR, TMEM109, DPY19L2P2, HUS1, SSTR3, FPGT, IDH3A, SLC38A6, HDGFL3, CUL4B, RFX1, SLC3A2, PLXNA1, HTR3A, CENPN, NQO2, ATP2C1, RGS5, ERC2, CACNA1I, SLC29A1, RPL18, ALMS1, PWP1, KLK10,
ITGA8, RNASEH2A, CREBBP, IFI44L, ABCC6, PLSCR2, MEAK7, RFPL2, ISG20, CEP290, AKAP13

Gene set: CPC013 HEPG2 6H-BRD-K63068307-10.0
